Organism: Homo sapiens
Source: Harmonizome dataset LINCS L1000 CMAP CRISPR Knockout Consensus Signatures
Set type: gene perturbation
Association: gene-gene associations by differential expression of gene A following perturbation of gene B
Measurement: gene expression by L1000 assay

Increased expression (250):
GAPDH GLOD4 AMDHD2 MAP7 NPY APOD TM9SF3 TIMM22 ANPEP KRT5 CYP1B1 KRT14 GNAS PPP3CA DSP RPS4Y1 JCHAIN LTF PPIF PDGFRA FTH1 PDGFC IPO13 DNAJA3 OXTR
PENK SRPX ARL6IP1 PERP VCAM1 GREM1 SNCA SCGB2A2 MAP3K5 PRG2 JMJD6 SPOCK1 SCGB1D2 SCG5 PITX3 TSPYL5 UGT2B28 HSD17B2 MOK PBLD CTSA CCNF CLCN7 XYLT1 NXN
DEGS1 NNMT KRT23 SCGB2A1 HIP1R TECR CXCL12 TLE4 SERPINB2 PDE4DIP BASP1 KDM5D NOP53 MT1M TSNAX VTCN1 SERPINE2 MMP9 KRT6B SEMA5A ATP6V0A1 TM4SF4 CRYM RASGRP2 STK10
TDO2 PLK1 EIF1AY CCL21 ABCC4 TSPYL1 SCN3A SLC3A1 PEG10 F12 RGS1 CALML5 VPS51 MBD1 GOLGA8A CREBBP AKR7A3 EHHADH DLK1 WNT5A MAMLD1 CALML3 KLK3 ABCB1 GBA1LP
LDOC1 SLC1A1 EIF3F REV3L KLK2 HOXC10 P3H4 HBD PROM1 SYNGR3 EIF3L HTRA1 DEFA4 OSBPL8 AKR7A2 DIPK1A GLUD1 SCUBE2 SFI1 PIK3R1 ABCA5 NOTCH1 KLK5 NME3 CA12
MACROD1 UGT2B15 GLB1L2 SFTPA2 ELAPOR1 SEZ6L2 G3BP1 KRT8 OLFM4 STEAP1 RBM15 PKMYT1 KRT15 MTCH2 SERPINA6 TPST1 MSLN LOC283683 CCL5 PLXNA2 FKBP11 SFN SHISAL1 PKP1 CKS2
GUSB MMP1 CPNE1 SRGN DNALI1 NSUN5P1 ALCAM KCNE4 NRGN HMGA1 LY6E TENT5C DNAJB14 CELSR1 CEACAM8 VPS35L CYP51A1 RANGAP1 NADK PAX5 SFTPB ADGRB2 UROS IER5 IQCE
ADAMDEC1 MRM3 NCAN NKX2-2 SLC25A22 IFT122 BRCA1 LAMP5 HAUS3 CUTA JAG2 TWF1 PDXDC1 APOM TATDN2 HES1 CNNM3 MYBL1 FST TUBA1A TNIK DGKZ ZFP36L2 PCOLCE2 BANP
B4GALT5 PCYT2 SQOR ERLIN1 ATG2A P4HTM FARP1 CYBA DKK4 SPHK1 SLC4A4 FOXM1 PFKL SPINK2 IGFBP1 C1orf216 PCLO GABRP GJA1 CLN3 TPP1 NSUN5 HMGCS2 PPP1R1A CROCCP2
DNAJC6 ETNK1 EEF1A2 NEAT1 YTHDF2 DDX17 LCMT1 C1orf115 GREM2 LCN2 AGBL5 MAGEB2 RAB29 NBL1 QPCT MED16 RGS4 MRTFB LRIG1 SMARCA2 EFNB2 GUCY1A1 CDC25B NOTCH2NLA MLST8

Decreased expression (249):
PTK2, CASP10, TNFSF10, CRK, TPM4, ACKR3, MS4A6A, DNMT3A, HSPB8, GIMAP4, CEACAM6, RHOB, CD14, MYO5C, MGP, MECOM, IFI44L, CD93, CAV1, ANOS1, ST6GAL1, RGS5, ITGA6, GRK5, CD99,
PODXL, FCGR2A, CFI, GPRC5A, CX3CR1, RCBTB2, NCF2, SERPINB9, GBP2, ASAP1, NFE2L3, PLS3, MDFIC, CCR2, XIC, LAMA2, PLAU, LPAR6, PALLD, CCL14, HACD3, PELI2, SAMD9, TNFAIP2, AIM2,
DIXDC1, PGAM1, ADORA2B, CTSS, AP1S2, CLIC4, ADGRG2, CNN3, SORD, CARMIL1, ABLIM1, TMEM230, YIPF5, H2AC6, FGL2, UBE2H, TENT5A, FGD6, EXOC5, IFITM1, RGCC, COL14A1, KLF7, IFI44, EGLN3,
NDNF, H2BC5, FLT1, LHFPL6, TGFBR2, MAFB, TOR4A, PLN, TSPAN1, CCNA2, SELENBP1, LAMP3, F2RL1, THBS4, CCR1, SCEL, RARRES2, TIMP3, CTTN, DHRS9, NRN1, PLVAP, SCNN1A, ADGRF5, ARHGDIB,
SNX11, EIF2S3, GALNT6, SAMD4A, ATF3, RETREG1, SYNJ2, FCGR2B, MS4A4A, FOXO1, SERPINB1, CPE, ZKSCAN1, DST, PRDX2, DHRS3, AGR2, CAPRIN1, CD86, RNASET2, GBP1, PUDP, ZDHHC6, STC1, THBD,
COPA, SEMA3A, LIMCH1, HBP1, HSPA6, F13A1, TSPAN8, CITED2, CFD, FADD, CXCL10, P2RY14, TBC1D9, EVI2A, WFDC2, IRF8, PCSK5, SRSF1, GASK1B, GALNT12, UBXN7, RAB23, CD55, ID4, S100A2,
ANXA2, ALDH1A2, ACTN4, BAG3, MYOF, NQO2, TGFB2, IFI16, GAB2, ABHD17B, ETS1, TCF7L2, CYBB, RSAD2, FABP4, MXRA5, BCL6, NEBL, TNNC1, RIOK3, TPBG, LY6D, EIF4G1, REEP5, GPM6B,
DACH1, TMEM135, HLA-DPA1, OLFML2A, TLR2, MXI1, ERAP2, AGTPBP1, RAB11FIP1, CP, CASP1, OAS1, NREP, CRYBG3, PSAP, DCAF10, ACTA1, TGFBI, MNDA, FERMT1, MTUS1, KCTD14, CSF1R, ABCG2, RMND1,
KDM6A, CLEC4A, PDGFD, RIN2, ALOX5AP, SAMHD1, PRSS23, PAK1, ACTC1, ETV1, WWC2, STON1, LGALS13, AOPEP, CLIC5, EDNRB, UGP2, MED6, RAB9A, ARHGEF3, SLC2A1, NKX2-1, IFIT3, NUDT4, SPTBN1,
HSP90AA1, GIMAP6, DBT, EGR2, CXCL11, H1-2, SLC35G2, TRIM38, RNF14, MMP12, SNX24, MAL, SNAPC1, LY86, ID3, CD1D, MMP10, F2R, SNX7, RSL1D1, TLR1, AUTS2, SERPING1, ZNF195

Set: TIAL1
TIA1 cytotoxic granule-associated RNA binding protein-like 1. The protein encoded by this gene is a member of a family of RNA-binding proteins, has three RNA recognition motifs (RRMs), and binds adenine and uridine-rich elements in mRNA and pre-mRNAs of a wide range of genes. It regulates various activities including translational control, splicing and apoptosis. Alternate transcriptional splice variants, encoding different isoforms, have been characterized. The different isoforms have been show to function differently with respect to post-transcriptional silencing. [provided by RefSeq, Jul 2008] (NCBI Entrez Gene Database, 7073)
Link: https://ncbi.nlm.nih.gov/gene/7073
